Organism: Homo sapiens
Source: Enrichr library LINCS L1000 Chem Pert
Set type: genes differentially expressed after treatment with a drug or compound
Resource: https://clue.io/

Up-regulated or higher (47):
- ABLIM1 (actin binding LIM protein 1)
- APPBP2 (amyloid beta precursor protein binding protein 2)
- CAV1 (caveolin 1)
- CDK5RAP3 (CDK5 regulatory subunit associated protein 3)
- CEP68 (centrosomal protein 68)
- CFB (complement factor B)
- COLEC12 (collectin subfamily member 12)
- CTSK (cathepsin K)
- CUTA (cutA divalent cation tolerance homolog)
- DAB2 (DAB adaptor protein 2)
- DNAJC12 (DnaJ heat shock protein family (Hsp40) member C12)
- DPP4 (dipeptidyl peptidase 4)
- FHL1 (four and a half LIM domains 1)
- FOXN3 (forkhead box N3)
- GNB5 (G protein subunit beta 5)
- GOLGA8A (golgin A8 family member A)
- H2AC6 (H2A clustered histone 6)
- IFITM2 (interferon induced transmembrane protein 2)
- IFITM3 (interferon induced transmembrane protein 3)
- IL1R1 (interleukin 1 receptor type 1)
- IMPDH2 (inosine monophosphate dehydrogenase 2)
- ITGB5 (integrin subunit beta 5)
- KLF6 (KLF transcription factor 6)
- MBNL2 (muscleblind like splicing regulator 2)
- MT1E (metallothionein 1E)
- MT1F (metallothionein 1F)
- MT1G (metallothionein 1G)
- MT1H (metallothionein 1H)
- MT1HL1 (metallothionein 1H like 1)
- MT1X (metallothionein 1X)
- MT2A (metallothionein 2A)
- MXI1 (MAX interactor 1, dimerization protein)
- MYC (MYC proto-oncogene, bHLH transcription factor)
- ORM1 (orosomucoid 1)
- OSR2 (odd-skipped related transciption factor 2)
- PDCD4 (programmed cell death 4)
- PGGHG (protein-glucosylgalactosylhydroxylysine glucosidase)
- PI3 (peptidase inhibitor 3)
- PPIC (peptidylprolyl isomerase C)
- RGS10 (regulator of G protein signaling 10)
- SAT1 (spermidine/spermine N1-acetyltransferase 1)
- SCUBE2 (signal peptide, CUB domain and EGF like domain containing 2)
- SLC2A10 (solute carrier family 2 member 10)
- SMAD3 (SMAD family member 3)
- SNHG32 (small nucleolar RNA host gene 32)
- ST6GALNAC2 (ST6 N-acetylgalactosaminide alpha-2,6-sialyltransferase 2)
- WNT5A (Wnt family member 5A)

Down-regulated or lower (68):
- MPO (myeloperoxidase)
- PROM1 (prominin 1)
- PDAP1 (PDGFA associated protein 1)
- TAGLN (transgelin)
- CD53 (CD53 molecule)
- TAGLN2 (transgelin 2)
- ANP32A (acidic nuclear phosphoprotein 32 family member A)
- GCLM (glutamate-cysteine ligase modifier subunit)
- HPGD (15-hydroxyprostaglandin dehydrogenase)
- PDZK1 (PDZ domain containing 1)
- FABP5 (fatty acid binding protein 5)
- COXFA4L2 (cytochrome c oxidase hypoxia associated subunit FA4L2)
- RGS5 (regulator of G protein signaling 5)
- PTGDS (prostaglandin D2 synthase)
- JAG1 (jagged canonical Notch ligand 1)
- CDC20 (cell division cycle 20)
- UBE2S (ubiquitin conjugating enzyme E2 S)
- PCDH17 (protocadherin 17)
- PSMD12 (proteasome 26S subunit, non-ATPase 12)
- TCN1 (transcobalamin 1)
- VSIG4 (V-set and immunoglobulin domain containing 4)
- SDHC (succinate dehydrogenase complex subunit C)
- PFN2 (profilin 2)
- TPD52L1 (TPD52 like 1)
- PITX1 (paired like homeodomain 1)
- AKR1B10 (aldo-keto reductase family 1 member B10)
- FOXF1 (forkhead box F1)
- NES (nestin)
- CGRRF1 (cell growth regulator with ring finger domain 1)
- TPM4 (tropomyosin 4)
- EIF5 (eukaryotic translation initiation factor 5)
- TBX2 (T-box transcription factor 2)
- LMNB1 (lamin B1)
- CX3CR1 (C-X3-C motif chemokine receptor 1)
- GALE (UDP-galactose-4-epimerase)
- PKM (pyruvate kinase M1/2)
- GPX2 (glutathione peroxidase 2)
- LY86 (lymphocyte antigen 86)
- S100A2 (S100 calcium binding protein A2)
- CALML4 (calmodulin like 4)
- HDDC2 (HD domain containing 2)
- NQO1 (NAD(P)H quinone dehydrogenase 1)
- HBEGF (heparin binding EGF like growth factor)
- ITGB1BP1 (integrin subunit beta 1 binding protein 1)
- STK17A (serine/threonine kinase 17a)
- MFAP4 (microfibril associated protein 4)
- HMGCS2 (3-hydroxy-3-methylglutaryl-CoA synthase 2)
- ACTA2 (actin alpha 2, smooth muscle)
- DCK (deoxycytidine kinase)
- SCRG1 (stimulator of chondrogenesis 1)
- EPHX1 (epoxide hydrolase 1)
- CD24 (CD24 molecule)
- LMO4 (LIM domain only 4)
- KRT10 (keratin 10)
- STAB1 (stabilin 1)
- CA2 (carbonic anhydrase 2)
- TMEM47 (transmembrane protein 47)
- AKR1C1 (aldo-keto reductase family 1 member C1)
- GPM6B (glycoprotein M6B)
- FABP7 (fatty acid binding protein 7)
- MYH11 (myosin heavy chain 11)
- ALOX5AP (arachidonate 5-lipoxygenase activating protein)
- CA12 (carbonic anhydrase 12)
- PTN (pleiotrophin)
- RAB5C (RAB5C, member RAS oncogene family)
- G6PD (glucose-6-phosphate dehydrogenase)
- SERPINA1 (serpin family A member 1)
- CSRP2 (cysteine and glycine rich protein 2)

Gene set: LJP009 MCF7 24H-GSK-1059615-0.37
